Set: estradiol_mouse_uterus_GSE24525_ligand:140
Species: Mus musculus
Database: Enrichr library Ligand Perturbations from GEO
Study: GSE24525
Set type: genes differentially expressed after treatment with a ligand
Resource: http://www.ncbi.nlm.nih.gov/geo/

Up-regulated or higher (375):
Erg28, Pgcka1, Cfap298, Rab5if, Pclaf, 3000002C10Rik, Acta1, Acta2, Actc1, Actg1, Actg2, Actr3, Ahsa1, Aldoa, Alyref, Anp32b, Anpep, Anxa1, Anxa2, Ap1s1, Arpc1b, Asns, Atp1a1, Atp5f1a, Atp5f1b,
Atp5f1c, Atp5f1e, Atp5mc1, Atp5mc2, Atp5mc3, Atp5me, Atp5mf, Atp5mk, Atp5pd, Atp5pf, Atp5po, Aurkaip1, Banf1, Bcat1, Bcl2l15, Birc5, Brk1, Bspry, Bst2, C1qbp, C3, Cacybp, Calr, Cbr2, Ccdc12,
Ccnb2, Cct2, Cct5, Cct7, Cct8, Cd24a, Cd34, Cd63, Cdc20, Cdc37, Ceacam2, Cfb, Chchd1, Chchd2, Chmp4b, Cisd1, Ckap4, Ckb, Ckmt1, Cks1b, Clca1, Cldn7, Clic1, Clu, Cnih1,
Cnn1, Coa3, Col1a1, Col1a2, Col3a1, Col6a1, Col6a2, Col6a4, Cops6, Cox14, Cox5a, Cox5b, Cox6a1, Cox6c, Cox7a2, Cox7b, Cox8a, Coxfa4, Creld2, Cs, Cyc1, Cycs, Dbi, Dctpp1, Ddost,
Ddx39a, Des, Dhcr24, Dio2, Dnajb11, Dnajc15, Dpp3, Dynll1, Ebp, Edf1, Eef1g, Ehd1, Eif3b, Eif3c, Eif3l, Eif4h, Eif5a, Elob, Erh, Erp29, Etfb, Ezr, Fbl, Fkbp10, Fkbp2,
Flna, Fh1, Fxyd4, G6pdx, Gale, Galnt12, Gm13777, Gmnn, Gng12, Gng5, Golm1, Gps1, Gpx1, Gpx2, Gsto1, H2ac1, H2ac20, H2aj, H2ax, H2az1, Hddc2, Hint1, H2ac10, Hmga1, Hmgb1-rs17,
Hmgn1, Hmgn2, Hnrnpa3, Hnrnpab, Hnrnpf, Hsp90aa1, Hsp90ab1, Hsp90b1, Hspa14, Hspa5, Hspa8, Hspd1, Hspe1, Htra1, Ifitm3, Igfbp7, Incenp, Klf4, Krt14, Krt19, Krt5, Krt7, Krt8, Krtcap2, Lap3,
Ldha, Ldlr, Lgals1, Lgals3bp, Lmna, Lsm4, Lsr, Ltf, Lum, Ly6c2, Mal2, Mcm5, Mcm6, Mdh2, Mif, Mogs, Morf4l2, Mrfap1, Mrpl12, Mrpl20, Mrpl28, Mrpl51, Mrps16, Mrps28, Msmo1,
Msrb1, Muc20, Myl9, Naa38, Nadk, Ndufa1, Ndufa13, Ndufa5, Ndufa8, Ndufa9, Ndufb2, Ndufb6, Ndufb7, Ndufb8, Ndufb9, Ndufc2, Ndufs6, Nedd8, Ngfr, Nhp2, Nme1, Nme2, Npm1, Ca2, Nucleolin,
Nudc, Oaz1, Odc1, Ostc, P4hb, Padi1, Padi2, Paox, Park7, Pcbp1, Pcna, Pcolce, Pdap1, Pdia3, Pdia6, Pepd, Perp, Pgam1, Pgk1, Phb2, Gpi1, Plac8, Plet1, Plp2, Polr2l,
Pomp, Ppa1, Ppia, Ppib, Ppp1ca, Ppp1r14b, Prdx2, Prmt1, Prxl2a, Psma1, Psma2, Psma5, Psma6, Psma7, Psmb3, Psmb4, Psmb5, Psmb6, Psmd3, Pycard, Pycr2, Raly, Ramp3, Ran, Rasl2-9,
Rbbp7, Rbm14, Rbm3, Rcc2, Rcn1, Rcn3, Rer1, Rhoc, Rnaset2b, Rnf128, Rnpep, Romo1, Rpl15, Rpl3, Rpl35, Rpl36al, Rpl41, Rplp0, Rpn1, Rpn2, Rps2, Rps26, Rps27l, Rpsa, Rtp4,
S100a10, S100a6, Sdhb, Sdhd, Sec61a1, Sec61b, Sec61g, Selenof, Sem1, Serf2, Serpina1d, Serpinh1, Sh3bgrl3, Slc25a4, Slc25a5, Slc35b1, Slc39a4, Slc39a7, Smdt1, Snrpd3, Snrpf, Sod2, Sparc, Sprr2f, Sra1,
Srm, Ssr4, Ssrp1, Suclg1, Surf4, Swi5, Tagln, Tagln2, Taldo1, Tbcb, Tgm2, Thyn1, Timm13, Tmed10, Tmed3, Tmed9, Tmsb4x, Tnni2, Tpi1, Tpm1, Tpm2, Tpm4, Tspan1, Tuba1b, Tuba1c,
Tuba4a, Tubb5, Tubb2a, Tubb6, Tufm, Txn1, Txndc17, Txnrd1, Ube2s, Ubl4a, Ufc1, Uqcc2, Uqcr10, Uqcr11, Uqcrb, Uqcrc1, Uqcrc2, Uqcrq, Urah, Vcp, Vdac1, Vdac3, Wdr1, Wfdc2, Ybx1

Down-regulated or lower (225):
Rps12 Rarres2 Ndrg1 Rpl13a Maf1 Rin2 Tbx3 Use1 Rplp1 Ccn2 Rpl12 Rps19 Gstm1 Pigt Pacsin3 Selenop Cd83 Zyx Cnppd1 Gabarapl1 Rspo1 2410022M11Rik Pdxk Ddx17 Dbp
Nbl1 Eeig2 Eif4a2 Dusp26 Cfd Txnip Rbm5 Apoe Echdc2 Rps21 Rabac1 Rgs2 Mfge8 Prm1 Rpl13 Ifitm1 Lyz2 Rpl30 Plekhs1 Brd2 Btg1 Plat Ctdsp1 Sun1 Ldhc
Prnp Pura Itm2b Pagr1a Lars2 Matn2 Fth1 Rplp2 Acbd4 Rsrp1 Gm6607 Htra3 Serping1 H2-T23 Rpl17 Rps3a1 Sprr2a1 Lzts2 Abhd4 Ptprz1 Rps14 Eif3h Fau Snrnp70 H2-Q2
Rps3 Fbxo32 Gas6 Sqstm1 Plpp3 Prelp Rpl5 Erdr1x H2az2 Zc3h11a Rps28 Rps4x Rpl23a Ubb Dusp8 Eef1a1 Smim48 Rps24 mt-Co2 Tpt1 Rps27 Rgma Cdkn1c Nisch Malat1
H3f3b Cd74 Zbtb4 Srrm2 Gstm3 Grcc10 Selenbp1 Mt2 Cirbp Selenbp2 Rpl18a Rpl26 Plekho1 Pdzrn3 Rps7 Pbxip1 Crip2 Ppp3ca Rps5 Ndrg2 Rps18 Numa1 Mgrn1 Pdgfrb Akap12
Irf2bp2 Rpl36a Rdm1 Rpl34 Clasrp Rpl9 Mapk8ip3 Kcnj8 Gpsm1 Timp3 Ccdc80 Scd1 Sparcl1 Gas5 Cavin2 Fabp4 Gsn H2-Q7 Tnp1 Fam193b Ccdc85b Cpe Chchd10 Timp2 Fhl1
Ctdsp2 Son C1s1 Fermt2 Cxcl12 Ctss Pcmtd1 Lyz1 Rpl37a Pamr1 Ctsl Itgb5 Bdh2 Thra Sun2 Dazap2 Tgfbi Cox7a2l Osbpl5 Ltbp4 Arhgef25 Rps20 Rpl38 Zfp36l1 Lrrc17
Serinc3 Lims2 Meis2 Hdac5 Cxcl14 Fxyd6 Rpl22 Psap Prmt2 Cfh Ddx5 Haus4 Rps16 Csf2ra Laptm4a Cys1 Rpl23 Cldn5 Map1lc3b Rps29 Cst3 Ldhb Rps27a Inmt Serinc1
Sfrp2 Rpl11 Prm2 Uba52 Mgp Rpl7 Aqp1 MARC2 C1ra D10Bwg1070e Igfbp6 Mmp11 Slc6a6 CCL21C Aldh6a1 Crybg3 H2-K1 Zfp503 Rps23 Dcn Mamdc2 Neat1 Fbln1 Efemp1 Galnt15
